Silenced gene: ZNF583
Species: Homo sapiens
Database: CM4AI KOLF21J CRISPRi Gene Perturbation Atlas, Harmonizome

Up-regulated genes (221):
ACTL10, ADCK2, ADNP, ALDH8A1, ALOX15B, ALOXE3, ARHGEF26, ARL13A, ASB17, ASCL5, ATP10B, BCAS1, BCL2L10, BCL2L15, C2orf72, C5AR2, CACNB4, CALHM6, CAMK2B, CAMP, CARD18, CCNB3, CDH19, CELA2A, CHCT1,
CHORDC1, CHST6, CHST9, CLEC18B, CMTM2, CNOT1, CNTNAP4, COL19A1, CORO6, CPLX1, CPLX3, CRX, CSF1R, CXCL13, CXCL14, CYP26C1, DMRTB1, DNAH8, DNAJC13, DRC5, DTWD1, EFCAB13, EGR2, ENSA, FAM90A1,
FLRT3, FOXS1, GAD2, GALNT5, GARIN1A, GATA1, GDF7, GJB3, GOLGA6C, GOLGA7B, GOLGA8B, H3-7, HIRIP3, HP, HRG, ICAM4, IFITM10, IGDCC4, IL27, INHBB, INTS6, IRAG2, IRX1, ITGB1, KAT2B,
KATNAL2, KCNH3, KIAA1217, KIF2A, KLHL35, LAIR1, LBX2, LRCOL1, LVRN, MAGEB3, MAP1LC3B, METTL21C, MLANA, MMP12, MMRN2, MRS2, MYADML2, MYEOV, MYH13, MYH15, MYH7B, MYL4, NOTUM, NPAP1, NPIPB8,
NRDE2, NSUN6, NTSR1, NUFIP2, NUTM2B, OLAH, OR2A25, OR2J2, OR2T8, OR3A1, OR51B5, OR52E5, OR5AU1, OR9H1, OSBPL8, OSR2, OTOA, OXGR1, P2RX2, P2RX7, PAG1, PCDH17, PEAK3, PGLYRP2, PITX3,
PLEK2, PLS1, PMIS2, PML, POTEI, POTEJ, POU4F3, PRAP1, PRG2, PRMT3, PROK1, PRRX1, PRTN3, PTGFR, PTGS1, PVRIG, PWWP2B, PWWP4, RAB36, RAD9B, RAET1G, RANBP3L, RDH8, RIBC1, RNASE1,
RNF25, RPEL1, RRH, RTL9, RTP4, RUNX3, RWDD2B, SCNN1G, SEMA4A, SH3TC1, SHISAL1, SIAH3, SIDT1, SLA, SLC10A5, SLC17A6, SLC2A2, SLC39A11, SLC6A4, SMIM31, SMIM38, SNAP23, SNURF, SPI1, SPINK4,
ST14, ST18, SYNC, TARS1, TBXT, TCF15, TCP1, TESPA1, TEX11, TMEM86A, TMIE, TMPRSS15, TNFRSF14, TNFRSF9, TNFSF10, TNS4, TP53INP2, TPBGL, TRAF3IP3, TRPM8, TSPAN1, TSPAN19, TUBB1, TWF2, UBR1,
UCP3, UGT1A8, UNC13C, VCX3A, WDFY2, WNT7A, XAF1, XYLT2, YEATS2, ZBED6, ZC2HC1B, ZC3H11C, ZC3HAV1L, ZCCHC9, ZNF257, ZNF273, ZNF467, ZNF653, ZNF696, ZNF705A, ZNF843
